MBD1
Homo sapiens, Harmonizome dataset CM4AI KOLF21J CRISPRi Gene Perturbation Atlas

methyl-CpG binding domain protein 1. The protein encoded by this gene is a member of a family of nuclear proteins related by the presence of a methyl-CpG binding domain (MBD). These proteins are capable of binding specifically to methylated DNA, and some members can also repress transcription from methylated gene promoters. This protein contains multiple domains: MBD at the N-terminus that functions both in binding to methylated DNA and in protein interactions; several CXXC-type zinc finger domains that mediate binding to non-methylated CpG dinucleotides; transcriptional repression domain (TRD) at the C-terminus that is involved in transcription repression and in protein interactions. Numerous alternatively spliced transcript variants encoding different isoforms have been noted for this gene.[provided by RefSeq, Feb 2011] (NCBI Entrez Gene Database, 4152)

Set type: gene perturbation
Association: gene-gene perturbation associations by differential expression of gene A following perturbation of gene B
Measurement: gene expression by RNA-seq

Increased expression (205):
PRDM7, DDC, GATA1, SIX6, ERFE, IRX1, FOXJ1, C1orf141, DMRT1, SLC36A3, PCDHGA4, NPNT, LDHAL6B, DUSP10, WFDC8, SP5, SNAI2, SHISA7, SCN2B, SLC22A14, SERPINB3, DMRTC1B, PAX5, GJA10, GARIN6,
ZBTB42, NCF1, SSTR1, C1orf146, BTLA, SLC35G5, CD160, HCRTR1, TXNDC2, GNLY, KNG1, ODAPH, TMEM270, TCHHL1, LBX2, IRF2-DT, LRRIQ4, GNG13, SHE, OR1D2, FABP12, KCNE4, SPDEF, MCTS2, SLC22A11,
ACP4, ADGB, STPG3, ASPA, RSPO3, SIGLECL1, MS4A4E, HTR6, TLR1, TLR7, TLR4, KLB, MYH15, SLC45A2, RNF113B, KLRF1, MYOG, GTSF1, ADIG, ZAR1L, HNF1A, FOXC1, GATA4, CEACAM8, OR2AT4,
MSX1, SLC6A19, RNF17, LAPTM5, FAM187B, G6PC1, PIGZ, NTRK2, LORICRIN, ACOT4, PCDHA7, RHOXF2, MAGEB2, AMBP, VSIR, CLDN14, VSIG2, CYP27B1, GOLGA8J, BAHCC1, PCDHGA7, FAM209A, GABRR2, MAMLD1, CDH10,
TDRD10, ZNF628, RNASE11, KCNS2, UBQLNL, LCT, EPYC, KRT15, KIF4B, DEFB114, VWA7, TMEM132D, SLC17A3, SFTA2, LAMB3, CASQ2, PLA2G2A, PLA2G2C, LRRC26, GPR149, RBBP8NL, PSG3, LHX2, PRH2, PRSS33,
SIGLEC11, ANKRD53, SLC4A1, TMIGD3, MAEL, IL23R, LVRN, NKPD1, HIC1, OR14A2, LPA, RHOJ, SOST, GALNT5, VPREB3, TDO2, LEP, SPDYE2B, NR2F2, DHRS9, CYP4B1, AIPL1, SPX, GRAPL, DMRTC1,
FRMPD1, GRAP2, CCDC18, SYCP3, TEX11, DCST2, TAMALIN, APBB1IP, AOC2, CMTM1, TGM2, PIGQ, MYH13, STX6, ANO3, RPF1, COL27A1, BASP1, ERV3-1, SLC16A6, FAM131C, IZUMO1, OPN1SW, PLEKHO2, LRRC73,
GIMAP4, ZBED4, PROSER1, TBCB, ECM1, GPR20, SPATS1, GLRX, SLC41A1, ZNF687, ORC6, GCLM, NUS1, SLCO2B1, KHDC1, AP2A1, ARFGAP3, RPE, PSIP1, LIPT2-AS1, METTL25B, TENM3, TCP10L, ZBTB7A, EDA,
SSTR2, MAP3K15, RUBCN, MCUB, DLL3

Decreased expression (69):
CFAP57 MRPL53 BTN1A1 TSKS GREM1 DNAH8 LGI2 HGF C19orf67 RAG1 AGTR1 LOX POMC C3orf80 IL5 WNT16 ABCC11 TBPL2 KCNK2 ABCG8 PRR35 CRHR1 TMEM204 MR1 NUPR1
RSAD2 LOXHD1 CCDC177 KLHL17 NTMT2 VWA5B1 OLFM3 CCNJL RUFY1 DISP2 IFI27 CRLF3 USF1 NCOR2 HOOK1 SH2D4A ENPP4 C20orf203 ANAPC10 CTXN1 CWC25 IFIH1 DPPA3 CLDN18 IRF4
TMEM64 ARMC8 ACKR4 FBXO4 WSCD2 LOC112694756 SSC5D SRSF2 AIFM3 AHSP KCNC1 COX7B LNP1 MKRN2OS CDK2AP2 PGAP1 KLRG2 POLR1H CALN1
